Organism: Homo sapiens
Source: Harmonizome dataset LINCS L1000 CMAP Chemical Perturbation Consensus Signatures
Set type: small molecule perturbation
Association: gene-small molecule associations by differential expression of gene following small molecule perturbation
Measurement: gene expression by L1000 assay

Increased expression (281):
CSNK1A1, SSBP2, NRIP1, KIF20A, STX18, MAPK13, PLCB4, CA12, CSRP1, IDH3B, MN1, GAL3ST1, SLC16A4, CASP7, AMD1, GSR, LGALS3, MREG, MKKS, CRNKL1, PIGB, NEBL, CRYBG2, ZNF432, SLC6A20,
VWA5A, SRSF6, IQGAP2, MACROH2A1, GGPS1, RGS9, GNPAT, PRG4, RBM34, CD68, ZNF202, WFS1, EPS8, CLIC1, NME5, IL33, ARHGEF38, SPINK2, SRSF3, CHIT1, TTC12, CYP1A1, OLFML2A, DNAJB1, NGDN,
CDK19, PRUNE2, GCLM, EYA2, FGFR4, ITGB1BP1, ESD, TNC, ARL6IP5, ST14, PLEKHS1, MMP26, KANSL1L, SOX9, AKR1B10, CRYAB, MEP1B, TMSB15A, DHRS7, NAA16, RSPH14, SLC25A30, ARMCX6, GCLC, ABI3BP,
SHOX, HTR1F, PCF11, IFNB1, PAMR1, DLG1, ARSD, NUCKS1, AGAP1, PCYT1B, TUBA1A, EPPK1, KMO, OPN3, CDIP1, IFT46, MSH4, ATP7A, AMOT, NKAPD1, CCT3, EFHC2, GCNT1, SAYSD1, KSR1,
DHX32, HMGXB4, OR7E14P, HMBOX1, DDX50, GSTA3, GUCY1A1, CMPK1, SPTBN5, SLC30A5, AP3B1, ARMCX3, JHY, PGCKA1, STT3A, FBXW10B, NSFL1C, PRPH, CALML4, HEBP2, EBF2, TMEM51, MSX1, CES1, WASHC4,
DHRS3, EXT2, ENTPD3, ERMP1, SLC37A1, SP100, SAMHD1, APH1A, MR1, PACRG, PPP4R2, TBL1X, CD2AP, TMEM260, G6PC2, TRAF5, RAB4A, LXN, WAC, SRPX2, SOX11, IFNAR1, STAP2, IL19, CD34,
NOP56, TRIM16, TBC1D8B, ANPEP, PLA1A, RAB27B, ZNF467, TBC1D15, CTBP1, ULBP1, BARD1, PLEKHA8P1, PCNX2, SERPINB2, TDRD1, IFI16, NPC1L1, CDC5L, PREP, SLC5A1, ECE2, KCNE4, ABCD3, COL21A1, SEPHS1,
MTRF1, CYP2F1, HSPA8, MFNG, SV2C, MBNL1, ECHDC3, POLA1, MLLT3, SFSWAP, GPC3, TDRD3, ADA, SH3BP4, SRC, HAVCR1, TRPV1, ELAPOR1, TGFBI, TEAD1, KCTD9, GPRC5D, DRICH1, BAIAP2L2, TACR1,
CD320, SLIT2, MPZ, ARB2A, ARSL, MCAM, ZNF480, ATF3, CDS2, H1-6, ALDH3A2, MEST, RUBCNL, DRG1, ST6GALNAC2, HPS4, GRHL2, FANCA, ACADL, SCN9A, HSPB8, PCMT1, NEK1, CDC42, CXXC4,
DEFA5, STAT4, PDE4DIP, RRAD, FAM171A1, ADAMTS5, PLEKHA4, SIX3, RPS6KA3, HSPA12A, EPS8L1, SLC35F6, TAC1, PHF11, PIGR, ITGB7, PPT2, SERPINB8, UCHL3, CCHCR1, NAALADL1, FAABTP, LZTS3, NACA, SPAG6,
MPL, CYP2R1, TYW1, KLF4, TDP2, TRA2B, CUL3, TNFSF8, KRT10, GMDS, LGI1, UBL3, TNFSF15, SPACA1, LPAR1, PELI2, CARS2, CNTLN, DRD1, CLCN6, DNAJC1, ITM2A, CBFA2T3, GGT1, TSHB,
GPR88, SNRPB2, DNTTIP2, HPGDS, SNRPE, AHNAK2

Decreased expression (259):
HSD17B11, ACAA1, CD40, EDEM1, CDKN1B, CHN1, MAP4K4, PLEKHJ1, SNX11, VAMP2, TCFL5, CCNB2, NKX3-2, NFE2L1, FAF1, EPHA3, SPCS1, SLC20A1, EBI3, PDHX, CXCR2, NUSAP1, RAPGEF3, CXCL9, MAGEC2,
SLC26A6, COL4A5, CYCS, GGCT, P2RY13, ZMIZ2, MST1R, MDH2, LPCAT1, SMCO4, PREB, NCKIPSD, ZNF609, HCRTR2, ADH5, CYRIA, IL1R2, CCP110, RTF1, ETHE1, TMX2, POU2AF1, SIK1, TPTE, SEMA4C,
SLC12A9, APBB2, MAGEA11, WBP2, GALT, PRPH2, KIF3C, ETV5, HS3ST3A1, KLK12, NEURL1, TBP, FRAT1, CTSE, TRAPPC14, CCL8, EXOSC4, TLX1, PAX5, DOC2A, UMOD, MED9, RUSF1, RBL2, SNX24,
JMJD7, TAF6, IL21R, FJX1, ELANE, MAST1, GARRE1, CD79A, STC1, SLC35F2, OPRL1, QPRT, LAMP3, IL2RG, SLC25A38, PLPPR3, TXNDC9, MAML1, PSAT1, TAFAZZIN, ZNF804A, CASQ1, CEACAM4, RNF170, HLA-DOA,
LARP4, SPOUT1, PITPNC1, GLRX5, KCTD13, RFPL1S, FBXW7, TRPM6, SOSTDC1, KYAT1, NUDCD3, IL15RA, PDCD1LG2, NPDC1, COL9A2, CD27, CCNF, IRS2, IVD, AQP2, PPM1G, COPS7A, ATP6V0C, BCAS1, ABCA2,
KCNJ1, RASL11B, ATRNL1, SLC31A2, SPRY4, R3HDM1, TRAF2, VPREB3, FGD1, WDCP, ZNF184, PIM2, C1QTNF1, DHCR24, BAHD1, COX8A, ZBTB39, POU4F1, SCAMP4, NELFB, ALDH7A1, BEGAIN, LINC01565, HAGH, NFE2L3,
ZDHHC18, DNAJC6, TARBP1, GPS1, DLL3, DCUN1D4, LOC202181, FOSL2, FCGR2A, PRKAR2A, SLC13A3, ENOX1, RHOF, IKZF1, SPAG4, MOG, ADAMTSL4, PRTN3, SEMA4D, CIAO1, IDO1, WDR74, PPP4R4, WNK1, CAMK4,
PIK3CD, DUT, CXCL11, G6PC3, DSG2, KCNG1, TNFRSF13B, FXYD3, ZDHHC8BP, SSNA1, SLC25A11, ELMO1, VPS39, DUSP26, LRFN3, VPS41, DOCK3, MX2, NXPE3, SH2D2A, RCL1, NECAB3, ASB6, COA1, DDIT3,
DENND1C, PIK3CB, RRP12, ERICH1, CHD7, PMS2P3, INPP4A, SKAP2, FAM3C, OLIG2, IPCEF1, WIPI2, GPR37, XKR8, HLA-DQA1, OSGEPL1, UBN1, CORIN, SLC5A2, CXCL13, MRPL49, PARM1, MOGS, ACBD4, AZU1,
KMT2B, EHD3, SLC25A22, MBOAT2, FSTL4, HOXD1, PAPOLG, SLC27A3, VPS50, RNF123, ADCY1, PLVAP, CMTM6, APIP, CEP104, EGF, SNCB, KCND2, AP3D1, SIPA1L3, TMEM94, N4BP1, CDH12, FCGR3B, MPDZ,
TSLIG3A, KCNA3, FLNB, FKBP9, CLTB, KNG1, PLK1, CLDN14, SENP3

Gene set: BRD-K90697692
